# ZNF433

Organism: Homo sapiens
Source: CM4AI KOLF21J CRISPRi Gene Perturbation Atlas, Harmonizome

Up-regulated genes (234):
AAK1, ABCB1, ACOT1, ACP7, ADAMTSL5, AGBL4, AIMP1, AK9, ALYREF, AMIGO3, AMPD1, ANKRD40CL, ANKRD62, APOC2, AREG, ASB15, ASIC3, ASTL, ATP2B3, AXDND1, B3GNT3, B4GALNT1, C22orf42, C3AR1, C5orf46,
CABCOCO1, CALCRL, CAPZA1, CBLB, CCDC121, CCDC170, CCDC178, CD244, CD8A, CDK10, CELF6, CHCHD3, CIROP, CLDN9, CLRN2, CLTCL1, COPA, COX8C, CPEB2, CRIP2, CXCL13, CYFIP2, DAND5, DBX2, DCTN5,
DIPK1C, DMRTA1, DNASE1L2, DSG1, EGFLAM, ELAVL2, ESRP2, EXO1, F2, FAIM2, FAM222A, FAM240A, FAM3D, FAM9C, FGF17, FKTN, FREM3, FRK, GABRR2, GATA6, GMFG, GMNC, GNG14, GNGT2, GOLGA8T,
GPAT3, GRIK5, GRINA, GSDMC, GSTA2, GTF2A1L, H2AC11, H4C12, HBG2, HEATR9, HLA-DOB, HSD3B7, IER5L, IL17REL, INO80C, IRX4, ITGBL1, JARID2, KCNAB3, KDM3B, KHK, KIAA1549, KIF4B, KLB, KLHL41,
KLK3, KLK4, KLRC1, KY, LAMA2, LANCL3, LAPTM5, LMX1B, LRRC15, LRRC24, LRRC25, LRRK2, MAMLD1, MAP3K7CL, MAST2, MEIS1, MESP1, MESP2, MGP, MISP, MLN, MYBPHL, MYH7, MYOT, MYOZ2,
N4BP2, NAALADL1, NARS1, NBPF20, NDP, NDUFA7, NEUROD4, NFE2L3, NLRP6, NOG, NPAP1, NPY2R, NRXN1, NTRK1, NTRK2, NUP155, NUTM2A, NWD1, OAS1, OR10A6, OR14A16, OR2A12, OTOA, PATE2, PCDHB9,
PDE6C, PDHB, PIGM, PLA2G2C, PLAC1, PNMA6E, POTEC, PPP5C, PRDM6, PROSER1, PRR29, PRRT1B, PRSS57, PSKH2, PTGER1, PTGS1, PTH2, RAD9B, RASGRF2, RGS4, RIPK3, RNASE11, RNF112, RNF150, RNF183,
ROBO1, SCARA5, SCGN, SELPLG, SERPINA5, SIGLEC15, SLA, SLC22A13, SLC22A3, SLC23A3, SLC45A2, SLC6A2, SLC7A9, SMIM22, SPDYC, SPINK1, SPINK13, SPNS3, ST6GALNAC1, STAB1, STAT6, STX19, SULT1A4, SYNGR4, SYT5,
TACR2, TAFA3, TBX15, TCAF2, TCF21, TDRD6, TEKTIP1, TEX55, TF, THRSP, TIE1, TMEM132C, TMEM147, TMEM176B, TMEM52B, TMIGD2, TMIGD3, TP73, TRIM60, TRPC7, TSSK6, UGP2, VAX2, VXN, WFDC1,
WNT8B, XKR3, ZBTB16, ZC2HC1B, ZIC4, ZNF441, ZNF503, ZNF593OS, ZNF737
